Myeloma Mm 1S Kdm6B GSE93395 1
Homo sapiens, Enrichr library RNAseq Automatic GEO Signatures Human

Study: GSE93395
Set type: genes differentially expressed between conditions of a GEO RNA-seq study

Up-regulated or higher (250):
AARS1, ABCA1, ABCC4, ABHD12, ADA, ADAM15, ADAM22, ADAM8, ADAM9, ADD2, AHNAK, AK4, ALDH18A1, AP2A1, AQP3, ARHGAP23, ARHGAP45, ARID3B, ARMC10, ASAP1, ATP2B4, BBC3, BICD2, BIRC3, BKGD,
BMAL2, BPNT2, CACNB1, CAMK1D, CAPN2, CARM1, CCNDBP1, CD320, CELF1, CERK, CHMP4B, CLDND1, CLPTM1L, CLTC, CNOT6, COLGALT1, COPS3, CPT1A, CREB3L2, CRTAP, CTNNA1, CTXN1, CXCR3, CXXC5, DAD1,
DDN, DDX24, DEGS1, DENND3, DERL3, DOCK10, DUSP5, E2F7, EIF2D, EIF4EBP1, EIF4EBP2, EMD, EMID1, ENAH, ENTREP3, ERLIN1, ESYT1, ETS1, FAH, FASN, FJX1, FKBP11, FLNA, FMNL1, FOXK1,
FTL, GALNT2, GFPT1, GMCL1, GNA13, GNG5, GRINA, GTF2E2, GYPC, HES6, HMGA1, HSPE1, IGF1, IGF2BP2, IGFBP7, IL27RA, IL6R, IMPDH1, INTS10, IPO4, IQGAP2, IRF5, ITGA8, JADE2, KATNB1,
KCNH2, KDELR2, KIF11, KLF2, LAPTM4A, LBR, LCP2, LDHB, LEF1, LITAF, LONRF1, LPIN1, M6PR, MAN1C1, MAN2A2, MAZ, MCUB, MDH1, MED13, MED20, MED26, MFF, MFNG, MGAT5, MKNK1,
MLST8, MTCL1, MXI1, MYB, MYC, MYO5A, NAAA, NDRG1, NF2, NFIL3, NFKB1, NOTCH1, NRROS, NTRK3, NUDT11, OLIG2, OSTM1, PAK2, PAM, PARM1, PBXIP1, PCYOX1, PDE12, PDGFB, PELI1,
PGAM5, PIK3C2B, PIM2, PIP5KL1, PLD6, PLEKHB2, PLXNA1, PLXNA2, PLXNC1, PPP2R1B, PRKD2, PRNP, PSAT1, PTK2B, PTMA, PXK, PYCR1, RAB11FIP4, RAB11FIP5, RAB1A, RANBP1, RASA3, RASA4, RASSF4, RASSF5,
RBM15B, RBM3, RCSD1, RECQL, RGL1, RGS16, RHOB, RNF125, RNF149, RPL31, RPS6KA4, RRP12, RRP1B, RRP9, SASH3, SCARB1, SCNN1G, SEMA3G, SEMA4B, SERPINE2, SETD7, SH3PXD2A, SLC11A2, SLC16A14, SLC1A5,
SLC25A22, SLC2A1, SLC38A5, SLC39A14, SLC4A11, SLC5A6, SLC66A2, SLC6A6, SLC6A9, SLC7A2, SLCO4A1, SMARCA2, SMARCC1, SMARCD2, SNHG32, SSBP4, SSH1, STEAP3, STUB1, SUMO3, SUN2, SUZ12, SZRD1, TBC1D24, TENT5C,
TIAM1, TLNRD1, TNIP2, TP53I13, TPRG1L, TPST2, TRAK2, TRAM2, TRPV3, TSC22D3, TUBB2B, TYRO3, UBE2Q2, UQCRFS1, UQCRFS1P1, VAPA, VAT1, VDR, VGLL4, VIM, WBP1L, ZDHHC20, ZDHHC9, ZHX3, ZMIZ1

Down-regulated or lower (250):
AAAS, ABI2, ACTB, ADA2, ADAM10, AIM2, AKIRIN1, ALDH5A1, ALOX5AP, AMPH, ANK3, ANKRD40, ANP32E, AP1G1, AP3M1, AP3S2, ARHGAP17, ARL6IP5, ARPC5, ATF6B, ATG13, ATN1, ATOSA, ATP2A2, ATP6V0A1,
ATP6V0D1, ATP6V1B2, BANF1, BAZ2A, BLMH, BLTP2, BROX, BTG1, C22orf46P, C3AR1, C3orf52, CABLES1, CALM3, CAPZB, CBFB, CBR1, CBX6, CCDC50, CCL5, CCSAP, CD53, CDC42, CDC42SE2, CDCA8, CDV3,
CES2, CFH, CGGBP1, CHMP1A, CHN2, CIAO2A, CLEC7A, CNOT6L, CNOT9, CTSO, CTSZ, CYB561A3, CYB5D2, DCBLD1, DDX49, DENND11, DEPDC1, DGCR2, DGUOK, DNAJC13, DNAJC3, DNAJC9, DTYMK, DYNLL2, EDC3,
EEIG1, ELK1, ELL2, ENTPD4, ERAP1, ERP44, FAABTP, FAM174B, FMN1, FN1, FRMD6, GET3, GINS1, GJA1, GLIPR1, GOLM2, GPS2, HBD, HDAC9, HEMGN, HIF1AN, HIPK1, HK2, HLA-DMA, HLA-DRA,
HNRNPA3, HPS1, HRAS, IFIT3, INSIG1, IRS2, JCHAIN, KBTBD4, KCTD9, KIAA0040, KIAA1217, LAMC1, LAMP1, LANCL1, LARP4B, LEFTY2, LMNB1, LMO4, LRRC14B, MACROD2, MAP3K11, MAP3K5, MAP4K4, MAPK6, MAPKAPK2,
MEST, MICOS10, MIS18A, MME, MOB3A, MRPL42, NIPSNAP3A, NLRP7, NOD2, NPC1, NREP, NUCB1, NUP50, NXPE3, OBI1, OTOGL, P2RX4, PAFAH1B1, PAQR4, PCP4, PDE4DIP, PHLDA1, PIGX, PIM1, PITPNA,
PKP2, PLPP1, PMM2, POFUT1, POLR2A, POLR3K, PPP2CA, PPP3CC, PRC1, PRKCB, PRPF38A, PRR11, PSMB2, PSMB5, PTP4A2, RAB11FIP1, RAB30, RABL6, RAC1, RALGPS2, RASGEF1B, RASGRP3, RBCK1, RETREG3, RHOA,
RHOBTB2, RMND5B, RNF103, SAMD4B, SATB1, SCAMP4, SCAMP5, SCN3A, SEC63, SELENOP, SEPTIN2, SERINC1, SGSM3, SH3GL1, SH3KBP1, SLC35H1, SLC41A3, SMIM29, SMPD3, SORT1, SOX2, SPINK2, SPRED1, SPRED2, SPTLC3,
SSBP3, ST3GAL6, ST6GAL1, ST8SIA4, STK4, SULF1, SUMO1, TAF15, TCF4, TET3, TEX261, TEX9, THEM4, THEMIS, TLR4, TMCO1, TMEM167A, TMEM168, TMEM184B, TMEM201, TMEM38B, TMPRSS15, TMT1A, TNFRSF17, TPD52,
TRAFD1, TRAK1, TRANK1, TRAPPC1, TRIM25, TRIM41, TRIM5, TRPM8, TSLIG3A, TSLIG3B, TSPAN3, TSPYL1, TUBB4B, TXLNA, UBE2E2, UBE2S, VCL, VOPP1, WBP1, WDR11, WWC3, XCR1, ZFP91, ZKSCAN1, ZNF213
